BRD-K00088062_Tpl2_SNGM_6.0_h_40.0_um
Homo sapiens, Harmonizome dataset LINCS L1000 CMAP Signatures of Differentially Expressed Genes for Small Molecules

Set type: small molecule perturbation
Association: gene-small molecule associations by differential expression of gene following small molecule perturbation
Measurement: gene expression by L1000 assay

Increased expression (102):
DCN DNAJA1 ITM2A ZNF589 HSPA6 DENND1B EIF1AY EGFL6 COL3A1 AKR1C1 CACYBP HSPA8 SRD5A1 HSPA1A GPC3 ASNS PIR A2M AHSA1 DDX3Y XBP1 PBX1 ABAT PLAAT4 NELL2
KDM5D GULP1 EFEMP1 ATF4 PDZRN3 TFAP2A TMEM14A EIF5 HMOX1 CKS2 SPATS2L SCGB1D2 PEG10 KLHL21 BAG3 SNAI2 RRM2 KRT5 C1QA IGFBP3 MME IGKV1-5 1060P11.3 P4HA2 PTGER4
VTCN1 TPD52L1 SLC7A11 AKR1C3 CRYAB WARS1 HLA-DQA1 GCLM AKR1C2 PSAT1 DDR2 LCN2 AKR1B10 RPS4Y1 CHORDC1 MAOB CASP7 MEIS2 HSPE1 CDK5R1 IGKV4-1 NEFH HSP90AB1 TPD52L2 PSMD10
HLA-DQB1 CTH CFB ST13 HSPB1 CLGN SPR DLK1 TRAK2 LGALS8 FTH1 KRT14 CXCL13 SERPINH1 SCPEP1 CHAC1 HSPD1 IGKC DNAJB6 IFRD1 HSPH1 DNAJB4 S100P SRGN PEG3
TMEM97 DNAJB1

Decreased expression (65):
KCNJ16, FOSL1, AREG, SDC4, APOLD1, DUSP6, EMP3, NRGN, PNMA2, CRIP1, PLAT, TCIM, STC1, SOX9, HES1, GALNT6, MAFF, PLAU, GRB14, RPS11, RAPGEF5, CNN3, FXYD2, BEX1, HMGA2,
F2RL1, CXCL8, JUN, SMURF2, TIPARP, DCBLD2, BHLHE40, KLF6, APLP2, TAGLN2, TNFRSF12A, SPARC, PAK6, DRAM1, S100A11, ELK3, SQOR, PRSS3, CRYBG1, EXOSC4, ARHGAP29, SORBS3, CA12, NBN, VCAN,
NFKBIA, CCND1, CDC42, CD81, INHBA, IER3, DUSP5, VAMP8, WEE1, CMAHP, CCN1, XIST, SINHCAF, FSCN1, TNFRSF11B
